# LJP006 LNCAP 24H-nintedanib-10

Organism: Homo sapiens
Source: Enrichr library LINCS L1000 Chem Pert
Set type: genes differentially expressed after treatment with a drug or compound
Resource: https://clue.io/

Up-regulated or higher (86):
F13A1, TUBA1A, LGALS3BP, AQP1, SAT1, TSPAN8, PHYH, IRS2, IFITM1, LDHB, ADGRG2, FADS1, AMACR, SERPINA1, LOC728855, ELK3, NMI, SORBS1, RETREG1, CYB5R2, WLS, CCN2, CD9, HSPA2, CYP4B1,
ABHD6, BNIP3L, COL4A5, SELENOP, MINDY1, CPQ, CDKN1C, ALDOB, AGL, ADH1B, NUCB2, TRIB2, FBN1, IKZF1, MANSC1, BASP1, C5AR1, AQP9, MME, OPTN, GAB2, IGFBP3, LYN, SH3BGRL, RAB11FIP2,
SERPINA3, AMPD3, PLCG2, RRAS2, WFS1, PKP2, RAB29, MICAL2, LBH, ETS2, SERINC5, EPCAM, FADS2, MSN, PLEKHB1, WASHC4, SLC16A1, MAP7, ALDOC, INSIG1, DNAJC6, GLRX, MTSS1, NT5E, AOX1,
SLC1A1, SLC27A2, KLK5, LPIN1, RASSF2, TSPYL5, ELOVL6, CEACAM6, HDGFL3, PRAME, TNFSF10

Down-regulated or lower (62):
- UBE2C (ubiquitin conjugating enzyme E2 C)
- UBE2S (ubiquitin conjugating enzyme E2 S)
- H2AX (H2A.X variant histone)
- MCM3 (minichromosome maintenance complex component 3)
- TPX2 (TPX2 microtubule nucleation factor)
- TYMS (thymidylate synthetase)
- IMPA2 (inositol monophosphatase 2)
- ARL6IP1 (ARL6 interacting reticulophagy regulator 1)
- DUOX2 (dual oxidase 2)
- DKK1 (dickkopf Wnt signaling pathway inhibitor 1)
- PRC1 (protein regulator of cytokinesis 1)
- CXCL13 (C-X-C motif chemokine ligand 13)
- MCM7 (minichromosome maintenance complex component 7)
- ATAD2 (ATPase family AAA domain containing 2)
- TMPO (thymopoietin)
- TOP2A (DNA topoisomerase II alpha)
- PSAT1 (phosphoserine aminotransferase 1)
- CENPA (centromere protein A)
- RRM2 (ribonucleotide reductase regulatory subunit M2)
- SAC3D1 (SAC3 domain containing 1)
- BRCA1 (BRCA1 DNA repair associated)
- PTP4A1 (protein tyrosine phosphatase 4A1)
- GTSE1 (G2 and S-phase expressed 1)
- NUP85 (nucleoporin 85)
- RND3 (Rho family GTPase 3)
- ASNS (asparagine synthetase (glutamine-hydrolyzing))
- HMGN2 (high mobility group nucleosomal binding domain 2)
- TRMT5 (tRNA methyltransferase 5)
- NR2F6 (nuclear receptor subfamily 2 group F member 6)
- CDK1 (cyclin dependent kinase 1)
- CDC6 (cell division cycle 6)
- SMC4 (structural maintenance of chromosomes 4)
- CDC25A (cell division cycle 25A)
- PPP2R5E (protein phosphatase 2 regulatory subunit B'epsilon)
- PTTG1 (PTTG1 regulator of sister chromatid separation, securin)
- LSM5 (LSM5 homolog, U6 small nuclear RNA and mRNA degradation associated)
- EZH2 (enhancer of zeste 2 polycomb repressive complex 2 subunit)
- PLK1 (polo like kinase 1)
- ASS1 (argininosuccinate synthase 1)
- ID1 (inhibitor of DNA binding 1)
- KIF20A (kinesin family member 20A)
- NUP88 (nucleoporin 88)
- JCHAIN (joining chain of multimeric IgA and IgM)
- CCNA2 (cyclin A2)
- IGL (immunoglobulin lambda locus)
- NEK2 (NIMA related kinase 2)
- ZDHHC6 (zDHHC palmitoyltransferase 6)
- HMGB2 (high mobility group box 2)
- ZBTB18 (zinc finger and BTB domain containing 18)
- GINS2 (GINS complex subunit 2)
- HJURP (Holliday junction recognition protein)
- STMN2 (stathmin 2)
- NUSAP1 (nucleolar and spindle associated protein 1)
- ADGRG6 (adhesion G protein-coupled receptor G6)
- IGKC (immunoglobulin kappa constant)
- TACC3 (transforming acidic coiled-coil containing protein 3)
- PCNA (proliferating cell nuclear antigen)
- CD69 (CD69 molecule)
- LMNB1 (lamin B1)
- AURKB (aurora kinase B)
- TFPI2 (tissue factor pathway inhibitor 2)
- CENPU (centromere protein U)
